Organism: Homo sapiens
Source: Enrichr library LINCS L1000 Chem Pert
Set type: genes differentially expressed after treatment with a drug or compound
Resource: https://clue.io/

Up-regulated or higher (43):
EP300 ZNF132 ST3GAL6 RARB EPS8 MYO1F NOS3 ADH5 TMEM258 CD81 IL17RC EIF5B PNLIPRP2 PTK2B CDKN2D ARL4C CCDC25 NPBWR2 AP3D1 ESR1 REX1BD ASF1A FDPS PLA2G15 EIF3M
ANKRD12 HADHA AKT1 ACTL7A ANKRA2 CLN3 PMPCA NOP14-AS1 ITGB3 ATP2A3 PMP22 CASKIN2 FOXJ3 LOXL1 ARID1A BCR NTRK2 NR2F6

Down-regulated or lower (28):
- RECK (reversion inducing cysteine rich protein with kazal motifs)
- UBR7 (ubiquitin protein ligase E3 component n-recognin 7)
- OXA1L (OXA1L mitochondrial inner membrane insertase)
- CAPRIN1 (cell cycle associated protein 1)
- HYAL4 (hyaluronidase 4)
- SFI1 (SFI1 centrin binding protein)
- PPP2R5B (protein phosphatase 2 regulatory subunit B'beta)
- MAPKBP1 (mitogen-activated protein kinase binding protein 1)
- STAMBP (STAM binding protein)
- ITGB2 (integrin subunit beta 2)
- KCND3 (potassium voltage-gated channel subfamily D member 3)
- TGM1 (transglutaminase 1)
- CALM1 (calmodulin 1)
- NUS1P3 (NUS1 pseudogene 3)
- CYP39A1 (cytochrome P450 family 39 subfamily A member 1)
- MAPKAPK2 (MAPK activated protein kinase 2)
- ECEL1 (endothelin converting enzyme like 1)
- EIF2B3 (eukaryotic translation initiation factor 2B subunit gamma)
- PRAF2 (PRA1 domain family member 2)
- NPRL3 (NPR3 like, GATOR1 complex subunit)
- CES2 (carboxylesterase 2)
- ITCH (itchy E3 ubiquitin protein ligase)
- CHM (CHM Rab escort protein)
- KCNJ12 (potassium inwardly rectifying channel subfamily J member 12)
- CDK10 (cyclin dependent kinase 10)
- HTR3A (5-hydroxytryptamine receptor 3A)
- ITGA2B (integrin subunit alpha 2b)
- LHCGR (luteinizing hormone/choriogonadotropin receptor)

Gene list: CPC011 PC3 6H-calcitriol-10.0
